Organism: Homo sapiens
Source: Harmonizome dataset CMAP Signatures of Differentially Expressed Genes for Small Molecules
Set type: small molecule perturbation
Association: gene-small molecule associations by differential expression of gene following small molecule perturbation
Measurement: gene expression by microarray

Increased expression (99):
- CUL4B (cullin 4B)
- ZNF37BP (zinc finger protein 37B, pseudogene)
- KLHL24 (kelch like family member 24)
- CLCN5 (Cl-/H+ antiporter 5)
- BNIP3L (BCL2 interacting protein 3 like)
- INHBA (inhibin subunit beta A)
- NEAT1 (nuclear paraspeckle assembly transcript 1)
- ZNF16 (zinc finger protein 16)
- TMPRSS2 (transmembrane serine protease 2)
- RSRP1 (arginine and serine rich protein 1)
- APBB2 (amyloid beta precursor protein binding family B member 2)
- COQ8A (coenzyme Q8A)
- TRIM23 (tripartite motif containing 23)
- CALHM2 (calcium homeostasis modulator family member 2)
- MAFB (MAF bZIP transcription factor B)
- APC (APC regulator of Wnt signaling pathway)
- MET (MET proto-oncogene, receptor tyrosine kinase)
- TENT5C (terminal nucleotidyltransferase 5C)
- MBNL2 (muscleblind like splicing regulator 2)
- IFT74 (intraflagellar transport 74)
- LAMP1 (lysosome associated membrane protein 1)
- GPATCH2L (G-patch domain containing 2 like)
- SOS2 (SOS Ras/Rho guanine nucleotide exchange factor 2)
- ANKRA2 (ankyrin repeat family A member 2)
- BRWD1 (bromodomain and WD repeat domain containing 1)
- IRS2 (insulin receptor substrate 2)
- S100A8 (S100 calcium binding protein A8)
- ANKZF1 (ankyrin repeat and zinc finger peptidyl tRNA hydrolase 1)
- STON1 (stonin 1)
- CXCR4 (C-X-C motif chemokine receptor 4)
- HBP1 (HMG-box transcription factor 1)
- PTCH1 (patched 1)
- FOXJ3 (forkhead box J3)
- AKR1C3 (aldo-keto reductase family 1 member C3)
- ANK3 (ankyrin 3)
- CCP110 (centriolar coiled-coil protein 110)
- CHKB (choline kinase beta)
- ZNF227 (zinc finger protein 227)
- ABHD2 (abhydrolase domain containing 2, acylglycerol lipase)
- DICER1 (dicer 1, ribonuclease III)
- GLI3 (GLI family zinc finger 3)
- SLC20A2 (solute carrier family 20 member 2)
- MB (myoglobin)
- REPS1 (RALBP1 associated Eps domain containing 1)
- PCM1 (pericentriolar material 1)
- PNRC1 (proline rich nuclear receptor coactivator 1)
- FCMR (Fc mu receptor)
- BTF3P12 (basic transcription factor 3 pseudogene 12)
- SSPN (sarcospan)
- MOCS3 (molybdenum cofactor synthesis 3)
- RABEP1 (rabaptin, RAB GTPase binding effector protein 1)
- RAD51B (RAD51 paralog B)
- ERCC5 (ERCC excision repair 5, endonuclease)
- SMAD3 (SMAD family member 3)
- SLC27A6 (solute carrier family 27 member 6)
- PLAAT2 (phospholipase A and acyltransferase 2)
- BUB1 (BUB1 mitotic checkpoint serine/threonine kinase)
- SNTA1 (syntrophin alpha 1)
- CCNG2 (cyclin G2)
- PIK3CB (phosphatidylinositol-4,5-bisphosphate 3-kinase catalytic subunit beta)
- HNMT (histamine N-methyltransferase)
- UBE3B (ubiquitin protein ligase E3B)
- ESR1 (estrogen receptor 1)
- ENTREP1 (endosomal transmembrane epsin interactor 1)
- R3HCC1L (R3H domain and coiled-coil containing 1 like)
- ROCK2 (Rho associated coiled-coil containing protein kinase 2)
- EIF2AK1 (eukaryotic translation initiation factor 2 alpha kinase 1)
- NEB (nebulin)
- PTPRA (protein tyrosine phosphatase receptor type A)
- CDK13 (cyclin dependent kinase 13)
- GNA13 (G protein subunit alpha 13)
- HSD17B11 (hydroxysteroid 17-beta dehydrogenase 11)
- CALCOCO1 (calcium binding and coiled-coil domain 1)
- TSPAN1 (tetraspanin 1)
- IPO8 (importin 8)
- PIK3IP1 (phosphoinositide-3-kinase interacting protein 1)
- CDC25C (cell division cycle 25C)
- RPS6KA5 (ribosomal protein S6 kinase A5)
- MDM2 (MDM2 proto-oncogene)
- CSNK1G1 (casein kinase 1 gamma 1)
- CITED2 (Cbp/p300 interacting transactivator with ED-rich tail 2)
- NEK2 (NIMA related kinase 2)
- GABBR2 (gamma-aminobutyric acid type B receptor subunit 2)
- PDCD4 (programmed cell death 4)
- TRAK1 (trafficking kinesin protein 1)
- ATRX (ATRX chromatin remodeler)
- FAS (Fas cell surface death receptor)
- SPSB3 (splA/ryanodine receptor domain and SOCS box containing 3)
- PDLIM5 (PDZ and LIM domain 5)
- PBXIP1 (PBX homeobox interacting protein 1)
- TNFSF10 (TNF superfamily member 10)
- FNDC3A (fibronectin type III domain containing 3A)
- XRCC4 (X-ray repair cross complementing 4)
- BAG4 (BAG cochaperone 4)
- NBR1 (NBR1 autophagy cargo receptor)
- PIP5K1A (phosphatidylinositol-4-phosphate 5-kinase type 1 alpha)
- TREX1 (three prime repair exonuclease 1)
- TXNIP (thioredoxin interacting protein)
- SMPDL3A (sphingomyelin phosphodiesterase acid like 3A)

Decreased expression (99):
- ARMC6 (armadillo repeat containing 6)
- USP5 (ubiquitin specific peptidase 5)
- ZCWPW1 (zinc finger CW-type and PWWP domain containing 1)
- LRP5 (LDL receptor related protein 5)
- PHACTR4 (phosphatase and actin regulator 4)
- FUT1 (fucosyltransferase 1 (H blood group))
- PHLPP1 (PH domain and leucine rich repeat protein phosphatase 1)
- LRFN4 (leucine rich repeat and fibronectin type III domain containing 4)
- ZNF35 (zinc finger protein 35)
- ROBO1 (roundabout guidance receptor 1)
- CHST11 (carbohydrate sulfotransferase 11)
- RPS6KA1 (ribosomal protein S6 kinase A1)
- PRICKLE3 (prickle planar cell polarity protein 3)
- MAPKBP1 (mitogen-activated protein kinase binding protein 1)
- IFT140 (intraflagellar transport 140)
- FSD1 (fibronectin type III and SPRY domain containing 1)
- CUEDC1 (CUE domain containing 1)
- EFHD2 (EF-hand domain family member D2)
- ALKBH1 (alkB homolog 1, histone H2A dioxygenase)
- CYP20A1 (cytochrome P450 family 20 subfamily A member 1)
- RBL1 (RB transcriptional corepressor like 1)
- ITGA5 (integrin subunit alpha 5)
- ZNF268 (zinc finger protein 268)
- PYCR3 (pyrroline-5-carboxylate reductase 3)
- SPIDR (scaffold protein involved in DNA repair)
- GRWD1 (glutamate rich WD repeat containing 1)
- TRAF2 (TNF receptor associated factor 2)
- FBXW12 (F-box and WD repeat domain containing 12)
- SPOUT1 (SPOUT domain containing methyltransferase 1)
- HGH1 (HGH1 cochaperone)
- NALF2 (NALCN channel auxiliary factor 2)
- NPIPB15 (nuclear pore complex interacting protein family member B15)
- SLC9A1 (solute carrier family 9 member A1)
- CHST7 (carbohydrate sulfotransferase 7)
- UBQLN4 (ubiquilin 4)
- LIN7B (lin-7 cell polarity scaffold B)
- MAP7D1 (MAP7 domain containing 1)
- APLP1 (amyloid beta precursor like protein 1)
- PGP (phosphoglycolate phosphatase)
- ZFP30 (ZFP30 zinc finger protein)
- RHOBTB2 (Rho related BTB domain containing 2)
- MAP6D1 (MAP6 domain containing 1)
- HOXC8 (homeobox C8)
- PAQR4 (progestin and adipoQ receptor family member 4)
- EAF2 (ELL associated factor 2)
- BAK1 (BCL2 antagonist/killer 1)
- SPHK1 (sphingosine kinase 1)
- RPS6KA4 (ribosomal protein S6 kinase A4)
- DMTN (dematin actin binding protein)
- SLC2A8 (solute carrier family 2 member 8)
- PALM (paralemmin)
- LINS1 (lines homolog 1)
- CCDC86 (coiled-coil domain containing 86)
- PLPPR2 (phospholipid phosphatase related 2)
- NES (nestin)
- CORT (cortistatin)
- XYLT2 (xylosyltransferase 2)
- OR7E47P (olfactory receptor family 7 subfamily E member 47 pseudogene)
- KDM5C (lysine demethylase 5C)
- TGFBRAP1 (transforming growth factor beta receptor associated protein 1)
- PER3 (period circadian regulator 3)
- POLR1G (RNA polymerase I subunit G)
- PMP22 (peripheral myelin protein 22)
- TARP (TCR gamma alternate reading frame protein)
- ATF3 (activating transcription factor 3)
- ZNF254 (zinc finger protein 254)
- RFTN1 (raftlin, lipid raft linker 1)
- URB2 (URB2 ribosome biogenesis homolog)
- DSPP (dentin sialophosphoprotein)
- CDC42EP1 (CDC42 effector protein 1)
- ABCA11P (ATP binding cassette subfamily A member 11, pseudogene)
- ACTL8 (actin like 8)
- HOXC10 (homeobox C10)
- ADGRE5 (adhesion G protein-coupled receptor E5)
- IFRD1 (interferon related developmental regulator 1)
- MT1H (metallothionein 1H)
- USB1 (U6 snRNA biogenesis phosphodiesterase 1)
- PUM3 (pumilio RNA binding family member 3)
- MT1HL1 (metallothionein 1H like 1)
- CTPS1 (CTP synthase 1)
- VWA1 (von Willebrand factor A domain containing 1)
- USP27X (ubiquitin specific peptidase 27 X-linked)
- C5AR2 (complement C5a receptor 2)
- PCDHB13 (protocadherin beta 13)
- CDK20 (cyclin dependent kinase 20)
- ZNF76 (zinc finger protein 76)
- RRP9 (ribosomal RNA processing 9, U3 small nucleolar RNA binding protein)
- PTDSS2 (phosphatidylserine synthase 2)
- DHDDS (dehydrodolichyl diphosphate synthase subunit)
- MTSS2 (MTSS I-BAR domain containing 2)
- IL17RA (interleukin 17 receptor A)
- PHLDA2 (pleckstrin homology like domain family A member 2)
- POLR3G (RNA polymerase III subunit G)
- MYBBP1A (MYB binding protein 1a)
- PRSS22 (serine protease 22)
- CLSPN (claspin)
- SLC39A14 (solute carrier family 39 member 14)
- CHAC1 (ChaC glutathione specific gamma-glutamylcyclotransferase 1)
- FBRS (fibrosin)

Set: wortmannin-911
